MAPK8
Homo sapiens, CM4AI KOLF21J CRISPRi Gene Perturbation Atlas, Harmonizome

Up-regulated genes (229):
MAP3K7CL, PAGE4, PCDHB14, IL10RA, LPA, GUCY2D, POLA2, TMEM52B, GJA10, THSD1, B4GALNT1, OPRL1, IFITM10, TPH2, ZFP62, ALOX15B, NCK1, CLEC2D, WFDC13, OR2T8, LCT, AQP6, UNC119B, UMOD, KIF23,
SCPPPQ1, SLFN12L, PRUNE2, GALNT8, MAL, APOC2, TTC36, ESPNL, CLEC4C, DNAJC27, NUTM2D, MESP1, MYH9, GLRA3, IRX1, FBXL19, SLC2A7, CD53, SF3B5, NPY2R, DYNAP, SLC25A38, PCDHA3, EFCAB9, TFF2,
SLX1A, ACTR1B, FXYD2, KASH5, LRP2BP, INTS9, SLC38A1, MTMR7, UBA7, IZUMO4, RUNX1, KLHDC10, SLC52A1, GHRH, SPNS2, MSL2, GOLGA6C, UCP1, SLC51B, RASSF10, PODXL2, SCNN1G, DHRSX, TRIM62, OR14A16,
ABCG2, BTNL9, SULT6B1, KHDC1L, PCSK7, LOC124909439, LMOD2, LRRC52, BTNL2, GFAP, NOS1AP, FLACC1, SLC26A4, C4orf17, CRHBP, DEFB109B, CLEC2B, IL12A, CLEC4D, ALX3, SOX18, MRAP, STARD6, EDAR, PRH2,
RFX6, SRRM5, IKZF3, GPR85, RIMBP2, SPATA32, TMPRSS11F, MACROH2A1, KIAA1755, CLEC3A, CAPN8, CD80, ARL6IP6, AVPR1B, NKTR, CHRNA1, ADAM18, FADD, SPDEF, TCERG1L, ITGA11, IL9R, TSKS, ASIC3, CXCL17,
GPR88, OXCT1, CD1D, BMS1, NPBWR1, SH3TC1, OLFM4, SIRPG, BCO1, CYP2C19, H2AC1, CD300LF, CPLX1, DENND2B, ARL13A, AIPL1, GPD1, GZMM, RSPH10B, ANXA2R, ZC3H12C, IGFBP1, FOXR1, KIF4B, LSMEM2,
SCAND3, TTBK1, CD68, PBOV1, KLK2, TAC4, ACRBP, CLRN2, TENM2, SLC22A8, ZPLD1, ABRA, OASL, RFX3, SMPD2, IL25, SLC7A13, RNF2, FOXL1, GOLGA6D, TNFSF15, TUFM, TAT, RAB7B, FGF9,
OR1B1, HAPLN3, ZBED6, SINHCAF, PGAP3, TGM5, CLDN22, CTRC, SKOR1, DHX30, HLA-G, ANKRD37, ADGB, RTL5, ANKRD33, FIBIN, MAPKBP1, C1QL3, QNG1, DCAF8L2, CCDC42, LRRTM2, OR8D4, PECAM1, SDR16C5,
CNOT12, TMPRSS11A, OOSP1, KLHL41, BSPH1, ZG16B, RAB25, NLRP1, MCM3AP, SLC22A16, TESK1, CNTN3, KLF1, CLCNKA, ALAS2, PGR, ARGFX, KRT222, ABCC4, IGFL2, SLC4A1, SLC25A42, ABITRAM, ZNF467, STMND1,
TRIM60, SLC5A8, STOX2, POPDC2
